Organism: Homo sapiens
Source: Enrichr library RNAseq Automatic GEO Signatures Human
Set type: genes differentially expressed between conditions of a GEO RNA-seq study

Up-regulated or higher (250):
SPTSSA, PNN, PMS1, ARHGAP24, ASZ1, GOLGA8J, TNR, KATNAL2, BAIAP2L2, LCN12, TRIM22, RIMKLB, ANKRD44, SHISAL2A, RP1-228P16.1, RP11-159D12.5, BCL2L15, EPN3, TBC1D3B, SPDYE5, ADGRF3, RP11-797H7.1, ZNF585A, ZNF430, SMG1P7,
ADAP2, NOSTRIN, ZC2HC1A, NPAT, ZNF300, SMPDL3A, SCRG1, SLC15A2, ZNF254, TLR4, ID2, HPGD, ASIC3, ELN, SMC5, SCN9A, C5, CLCA2, AGL, PRH1-PRR4, STARD4, SYCP2, SLFNL1, NSRP1, TMEM41B,
SPDYE6, LY6G5B, ZNF443, BMS1P7, ZNF420, CYP4F12, RP11-231C14.4, IFI44L, PNISR, SLC16A6, RP11-443P15.2, AGAP7P, HTN1, CTC-435M10.3, FMO4, SASS6, LRP2BP, CXCL2, EDA2R, ITGB1BP2, KCNB1, RSRC2, TENT2, ZNF700, DDX60L,
AP000769.1, LHFPL6, SPDYA, GHR, AC009950.1, COL20A1, PYGO1, PARP9, GLYATL1, ITIH5, KRT20, GPR137C, SLC23A3, AC026348.1, ZNF90P1, OSTCP1, CLEC7A, EGR1, HNRNPH1, RP11-927P21.5, IFI27, AC007192.4, PTGIS, ZMAT3, NCEH1,
OAS2, IFITM1, SLC6A14, PP2D1, ZDHHC11, APLF, NEIL1, NPIPB15, FSIP2, GOLGA8R, ADCY10P1, PLSCR4, ASAH2, CA6, FAM111B, CKLF-CMTM1, ZNF736, HERC6, SLCO1C1, B4GALT6, FAM76B, TMEM190, ING3, SACK1E, RGPD1,
RP11-444E17.6, IDO1, SAMD9L, IL11RA, ZNF107, POU5F2, IFT80, SREK1, CCDC126, CXCR5, GCH1, ZNF680, YJEFN3, TNFRSF13C, MASP2, ANKRD18CP, TNFSF14, AC013444.1, RNPC3, ZNG1F, OCLN, RP13-104F24.1, RPGR, SPINK13, RSAD2,
IFI44, AC069282.6, NAIP, ACP7, CHRFAM7A, AC097374.2, GBP3, C1QTNF3, RP4-635E18.9, RIGI, ZNF195, OR2B2, CYP24A1, ZNF136, UBLCP1, CH507-9B2.9, DDX60, ESAM, CCDC82, AC007326.1, SGPP2, ASPA, MTERF1, PELI1, SLC6A20,
C1QTNF3-AMACR, CIART, RIMBP3B, IFITM10, MSLNL, COLEC11, RGPD3, NAP1L2, ANKRD36B, LA16C-306E5.2, USP32P2, EEIG2, NFE2L3, RABL2A, CNIH2, ANKDD1A, RIPOR3, IL3RA, CCDC146, AL031664.1, VDAC1P8, FOS, ZNF84, PRPF39, CCNE2,
IFIT3, CIMIP2A, E2F5, RP11-611O2.3, AMY2B, STXBP3, IFI6, RP13-104F24.3, GHRL, ZNF100, SLC27A3, POU2AF1, CFAP70, RMDN2, HAMP, BEST1, FAP, GRIN3A, AKAP5, RP11-419C5.2, KRIT1, RPGRIP1, NKTR, EHF, RP4-669L17.8,
MYH3, MEF2C, SSPOP, NPPA, CCDC39, SLC16A8, LUC7L3, CCDC14, LACC1, PAQR6, IFIT2, FAM111A, HSD17B2, NLRC3, RYR3, RPH3A, IL15, NFE2L2, ITGB8, FABP4, CYP4V2, CSAD, DNAJC2, ABCA5, EML5

Down-regulated or lower (250):
SEMA7A RP11-96O20.4 GPR146 PRR7 SPATC1L RAB43 KCNQ1 ENO2 GPSM1 ACTG1 COL6A1 RTBDN AC234582.1 GPC5 RIPK4 ZNF395 GDPD3 C1QL1 RP11-176H8.1 KNDC1 RCOR2 MYCL CDKN1C MALL RP11-529K1.3
ANTKMT ANGPTL4 FAM162A MED12L ADPRHL1 DEDD2 PDGFRL LAMC3 TOR4A PITX3 PORCN PTRH1 ATP5MF-PTCD1 CHCHD6 PWWP2B ANKRD30BL PGK1 CEBPA SRP9P1 CERS1 CRYBG2 ITGB2 CADM4 LRP1 CACNA1H
TWIST1 MAP6D1 STEAP3 AP003419.11 S100A2 SYT7 BCAS4 SULT1A4 METRN AC096949.1 QSOX1 STARD8 IMPDH2 SYDE1 PDK3 CD68 TBC1D16 CH507-9B2.1 RCN3 ZSWIM3 XXBAC-BPG246D15.9 ALDOC TSR3 PTPRH AC090094.1
CCDC3 COL13A1 CDC20 MT1E BCKDK RPS2 FKBP4 ATP8A2 PRTN3 EIF3CL IGFBP3 FOXF2 TMEM121 DDN IL2RG ARNT2 POC1A SLC5A10 CREB3L1 TUBA8 CTXN1 RP5-1022E24.6 MAPT RASA4B HES7
EGLN3 CEMIP CASP14 PPFIA4 AC002310.11 ARHGAP45 AC255361.1 RPS15 PTPRN AC024592.12 NAGS TEX19 MPST NGEF COXFA4L3 NSFP1 PLEKHF1 MPI TNNT1 DBNDD2 ARRB1 AFAP1L1 NXPH3 BNIP3 C12orf75
TMCC2 S100A14 AC243734.1 COL6A2 RP11-438J1.1 PRRT2 ITGA5 RP11-350O14.18 PFKFB4 NDE1 PDE4A NRTN RNF223 CLDN7 PTPRF KRT9 ATP5F1D NDRG1 B3GNT4 SLX9 RARG H3P6 CA9 METTL26 AC006011.4
CSPG4P13 RP11-61L23.2 INO80B-WBP1 ANG GADD45GIP1 HSPB1 TIPE1 SPAG4 RPS10-NUDT3 DDIT4 LOXL2 SMIM30 RIMBP3C TSSK6 DEPTOR DENND1C RP11-458D21.5 TMEM160 EPHB2 RP3-461F17.3 TPI1 ABLIM3 ZNF185 LRRC3 WFIKKN1
MT1X BATF3 CCDC85B SLC6A8 EPPK1 RP11-574F21.3 PPP1R3G BAD NKAIN1 PKIG RP11-216L13.21 RUNX3 CTD-3074O7.11 FLNA SOX12 TGFB1 CA12 AL021546.6 CATSPER1 PTTG1IP CGN NEURL1 COL4A4 SNTA1 AC004057.1
FAM167A AMZ1 RNF157 FSCN2 AL513122.2 FOXO6 SYN3 HCFC1R1 RNF2P1 TMEM158 UQCRFS1P1 RAB40C RIMS3 LOX PRADC1 WNT10B RTN2 HDAC5 JAG2 RP11-544M22.13 ZC3H10 MYL6 SFXN3 NRARP C5orf46
FNDC11 LRRC61 HILPDA PRSS8 CTC-432M15.3 MT-ND4L EFNA3 RND1 SNX33 SYNGR3 CLMB MMP2 BCKDHA FGFR1 FSD1 CDRT4 KLHL25 DHRS13 DND1P1 FAM171A2 HCAR2 FAM131C BIK MFSD2A LRRC26

Gene set: Illumina Linc00998 Huh7 Line GSE129277 1
Study: GSE129277
